Organism: Homo sapiens
Source: Harmonizome dataset PerturbAtlas Signatures of Differentially Expressed Genes for Gene Perturbations
Set type: gene perturbation
Association: gene-gene perturbation associations by differential expression of gene A following perturbation of gene B
Measurement: gene expression by RNA-seq

Increased expression (92):
MRPS14, DONSON, CYSTM1, FOXK2, CMTM7, SLA2, PLCD3, EME1, COXFA4L2, ERCC1, MED31, EIF2AK2, MCM9, ASB6, TP53BP1, TMEM184A, PSMG3, PTCD1, FZD4, CNOT3, NQO2, PPHLN1, HNRNPA2B1, PIGL, UTP23,
CRBN, LAMA5, NDUFC1, CEBPZOS, METTL5, MRPS7, STKLD1, MCMDC2, RNASEH2C, ERN2, LPCAT3, ESRRA, VPS35L, DNALI1, ABRAXAS1, NKIRAS1, RNF24, KRT17, SPATA21, TAF5, CLN5, ERCC4, TIPE1, RANBP9, WDR38,
CEP295, THRSP, MARS1, PDAP1, FBXO11, IFT22, PSMG4, PAQR4, ANKRD6, DDIT3, FARP1, ACAT2, NCAPH2, TMOD1, ACTB, TM7SF2, SKIDA1, SLC24A5, SPG11, CRNKL1, LRRC75A, MRNIP, ILK, EFNA5, SOX12,
REEP5, HEATR1, TATDN1, ATF5, DCST2, AIMP2, CD151, LRWD1, DNM2, EPHA1, DLD, CYP3A5, BAIAP3, CTBP2, RPL31, SHMT1, CNP

Decreased expression (100):
- LOC122455342 (testis-specific serine/proline-rich protein)
- NR2C2AP (nuclear receptor 2C2 associated protein)
- EMG1 (EMG1 N1-specific pseudouridine methyltransferase)
- CCDC24 (coiled-coil domain containing 24)
- ITFG2 (integrin alpha FG-GAP repeat containing 2)
- RBBP4 (RB binding protein 4, chromatin remodeling factor)
- TMEM97 (transmembrane protein 97)
- PEX2 (peroxisomal biogenesis factor 2)
- CHRNE (cholinergic receptor nicotinic epsilon subunit)
- MIEN1 (migration and invasion enhancer 1)
- NOC2L (NOC2 like nucleolar associated transcriptional repressor)
- TKFC (triokinase and FMN cyclase)
- TIMM22 (translocase of inner mitochondrial membrane 22)
- B3GALNT2 (beta-1,3-N-acetylgalactosaminyltransferase 2)
- CBARP (CACN subunit beta associated regulatory protein)
- C6orf120 (chromosome 6 open reading frame 120)
- NEMF (nuclear export mediator factor)
- TRMT112 (tRNA methyltransferase activator subunit 11-2)
- WWTR1 (WW domain containing transcription regulator 1)
- ATRX (ATRX chromatin remodeler)
- PHC1 (polyhomeotic homolog 1)
- PLP2 (proteolipid protein 2)
- ZACN (zinc activated ion channel)
- RELL2 (RELT like 2)
- DCTN2 (dynactin subunit 2)
- TREH (trehalase)
- SLC15A3 (solute carrier family 15 member 3)
- NPRL3 (NPR3 like, GATOR1 complex subunit)
- SLC7A6OS (solute carrier family 7 member 6 opposite strand)
- B9D1 (B9 domain containing 1)
- FCHSD1 (FCH and double SH3 domains 1)
- RBMS2 (RNA binding motif single stranded interacting protein 2)
- SREBF1 (sterol regulatory element binding transcription factor 1)
- OGG1 (8-oxoguanine DNA glycosylase)
- PHAF1 (phagophore assembly factor 1)
- PRG4 (proteoglycan 4)
- LDLRAD2 (low density lipoprotein receptor class A domain containing 2)
- TOX4 (TOX high mobility group box family member 4)
- TEX10 (testis expressed 10)
- ZBTB46 (zinc finger and BTB domain containing 46)
- CCNE2 (cyclin E2)
- CFAP44 (cilia and flagella associated protein 44)
- UNC45A (unc-45 myosin chaperone A)
- ELOA (elongin A)
- PLLP (plasmolipin)
- ZNHIT3 (zinc finger HIT-type containing 3)
- CDC23 (cell division cycle 23)
- TELO2 (telomere maintenance 2)
- SDR39U1 (short chain dehydrogenase/reductase family 39U member 1)
- NCAPD3 (non-SMC condensin II complex subunit D3)
- SIK2 (salt inducible kinase 2)
- COL9A3 (collagen type IX alpha 3 chain)
- AP2A1 (adaptor related protein complex 2 subunit alpha 1)
- SSB (small RNA binding exonuclease protection factor La)
- CCAR2 (cell cycle and apoptosis regulator 2)
- CFAP157 (cilia and flagella associated protein 157)
- KHNYN (KH and NYN domain containing)
- TUBGCP4 (tubulin gamma complex component 4)
- SLC5A2 (solute carrier family 5 member 2)
- TMEM179B (transmembrane protein 179B)
- KIF2A (kinesin family member 2A)
- PRKCZ (protein kinase C zeta)
- CASKIN1 (CASK interacting protein 1)
- SMCR8 (SMCR8-C9orf72 complex subunit)
- NECAB1 (N-terminal EF-hand calcium binding protein 1)
- FANCL (FA complementation group L)
- RIC3 (RIC3 acetylcholine receptor chaperone)
- ABCC10 (ATP binding cassette subfamily C member 10)
- SBF1 (SET binding factor 1)
- DXO (decapping exoribonuclease)
- NUDT17 (nudix hydrolase 17)
- CDK4 (cyclin dependent kinase 4)
- MYH7B (myosin heavy chain 7B)
- BMP6 (bone morphogenetic protein 6)
- C1orf56 (chromosome 1 open reading frame 56)
- MYL6 (myosin light chain 6)
- ANKRD37 (ankyrin repeat domain 37)
- GRIP2 (glutamate receptor interacting protein 2)
- MPV17L2 (MPV17 mitochondrial inner membrane protein like 2)
- PDZD7 (PDZ domain containing 7)
- LRRC46 (leucine rich repeat containing 46)
- FOXH1 (forkhead box H1)
- CTNS (cystinosin, lysosomal cystine transporter)
- HIC1 (HIC ZBTB transcriptional repressor 1)
- TICRR (TOPBP1 interacting checkpoint and replication regulator)
- SEMA4G (semaphorin 4G)
- RPL10 (ribosomal protein L10)
- TRIM59 (tripartite motif containing 59)
- TMCO6 (transmembrane and coiled-coil domains 6)
- NUDCD2 (NudC domain containing 2)
- SETD6 (SET domain containing 6, protein lysine methyltransferase)
- ELAC2 (elaC ribonuclease Z 2)
- SLC35E4 (solute carrier family 35 member E4)
- DNAJC24 (DnaJ heat shock protein family (Hsp40) member C24)
- CCNK (cyclin K)
- PCBP2 (poly(rC) binding protein 2)
- B3GAT2 (beta-1,3-glucuronyltransferase 2)
- RNF214 (ring finger protein 214)
- DCAF1 (DDB1 and CUL4 associated factor 1)
- TTC16 (tetratricopeptide repeat domain 16)

Gene list: Perturb_2329_KD_SF3B5_SRP268983
KD perturbation targeting SF3B5 in breast cancer cell BT-549 cell line (Study accession: SRP268983) (PerturbAtlas)
